Organism: Homo sapiens
Source: Harmonizome dataset CMAP Signatures of Differentially Expressed Genes for Small Molecules
Set type: small molecule perturbation
Association: gene-small molecule associations by differential expression of gene following small molecule perturbation
Measurement: gene expression by microarray

Increased expression (100):
NLRX1, CEL, IFT27, TAP1, ARHGAP45, TP53I3, RALGDS, JAG1, ARHGAP1, OSGIN1, GPATCH2L, PGF, GLS, TAF1C, CYFIP2, PLEKHF1, FLJ42627, THBD, SERPINB5, HNRNPUL2, TPST2, SLC30A1, SESN1, EPHA2, PRKAB1,
ATF3, WHRN, EPHB3, MDM2, GPR87, ERO1B, MYO1F, ACTA2, KAT2B, CAMK2G, APC, LOC730101, MSX1, CST6, CYLD, PLK3, SLC6A8, PDE4A, PIDD1, TNFRSF10C, ZNF79, AK1, ZDHHC11, ALDH1A3, LOC157562,
ZNF665, NUPR1, GRIN2C, PDE4C, CABYR, TMEM144, RAB40B, PML, LIMK2, INKA2, CD83, SOX9, FAS, SAT1, FOSL1, SERPINB9, ARC, BTG2, SOCS1, NHLH2, INPP1, SYT17, FSCN1, ZFTA, SYNM,
NPTX1, EN2, ZKSCAN5, HLA-G, CAPRIN2, GADD45A, CLCN2, PMAIP1, RNF19B, CHKB, TNFRSF10B, OAZ3, HCLS1, CDKN1A, MAP2K3, GLS2, MAFB, ST20, TMEM158, AHNAK2, HIC2, MXD4, LIF, TRIM3, AQP3

Decreased expression (99):
WRN, MBD5, LRRC49, PRIM1, SPC25, LMNB1, BICRAL, SPTBN2, NAA40, FPGT, H1-4, THRAP3, AMIGO2, ARHGAP11A, NCAPH, NPY1R, ZMYM1, NNAT, DPY19L1P1, NAV2, EFNA3, HJURP, BUB1B, JADE1, SOCS2,
HOXC10, FAM110B, ZNF33B, SLC29A2, RPP40, WDR62, RPL13P5, IFT81, OSGEPL1, TAF1A, ZNHIT2, CENPE, MCMBP, SCAI, PER3, ZBTB3, RPRM, MIS18BP1, TWF2, PIBF1, ZNF165, DLEU1, NOD1, CTDSP1, RMND1,
CUTC, GTF2IRD1, DTWD1, BRINP3, PARD6A, GTPBP2, ZNF184, SLC67A1-AS, ASTE1, MEIS1, WDR25, ZNF692, MYC, PFAS, ADAP2, GABPA, BORA, SH2D4A, C1QTNF3, CBR3, NDC80, H4C1, STIL, E2F8, ZNF205,
ERCC6L, ZBTB22, ACTR8, H4C3, TMC5, ZBTB6, IFT140, SLC6A14, SLC35C1, RIBC2, URB2, H1-3, KIF14, TARS2, FADS2, KIF16B, FGD1, TIPIN, DNAJC17, RAP1GAP2, CHST5, MISP, BOLA1, PSRC1

Set: daunorubicin-7525
